Cell-essential genes in Calu-3
Homo sapiens, BioGRID ORCS

A genome-wide CRISPR/Cas9 screen was performed in Calu-3 cells to identify cell-essential genes affecting cell growth or viability in the absence of any SARS-CoV-2 virus.

Cells: Calu-3 (Lung Adenocarcinoma Cell Line)
Setup: Timecourse, 7 Days
Phenotype: viability
Library: Brunello (human) (CRISPRn, knockout, Cas9)
Format: Pool, positive and negative selection
Genes scored: 19115
Analysis: MaGeCK
Hit criterion: Score.1 (Log2FC) < 0.0 AND Score.2 (p-Value) < 0.05 OR Score.1 (Log2FC) > 0.0 AND Score.3 (p-Value) < 0.05
Study: Israeli M (2022), PMID 35469023

Hits (1989):
NHLRC2, NHP2, ARPC4, RPP21, DOHH, PMVK, XRCC6, VRK1, MBTPS2, GLRX5, PFDN2, NOP10, EARS2, DAP3, WDHD1, DOLK, HIRA, GTF3C4, PMF1-BGLAP, EIF2B1, GTF3C6, NDUFS8, SLC25A26, PPP1R11, ACTR2,
COX17, TRMT61A, SEC61A1, ENO1, PCYT2, OVOL1, CIAO1, ALDOA, SSR2, DCAF4, HSCB, TF, NCBP1, GTF3C3, TFRC, DCTN5, EIF6, WDR18, CCDC136, AP2S1, IARS2, RPL21, RAD9A, KANSL3, PPCS,
ADSL, TAF7, PPP4C, DHPS, TRIAP1, RMP64, NAE1, CDIPT, SF1, ALG13, SKP1, DDX6, TRRAP, PGD, XPO5, TTI1, MRPL52, TELO2, DDX28, CDC42, PGM3, PTDSS1, STN1, DEFB126, DARS2,
VPS16, IMP4, WDR3, NDUFV1, GFM1, MRPL27, TMEM253, RAMAC, COQ2, OCM2, PCYT1A, YY1, ZW10, NDOR1, RPP30, GARS1, CDK7, POLR1G, EIF2B2, PPAT, ATP6V1C1, SLC1A5, MARCHF5, SNRNP40, NDUFA11,
SNRPE, TCN1, MFN2, AFG2A, COPE, SPOUT1, CLNS1A, HSPE1-MOB4, INTS4, CRB2, NOL6, DHODH, CCT7, GNB1, SVOPL, GPHRB, AMPD3, GATB, PPCDC, EMC7, RGP1, GGPS1, KRTAP2-4, PRPF31, SNF8,
KIAA1549L, ATRIP, POT1, PRMT1, MAK16, DPH5, PSMG1, POP7, TRMT112, DHDDS, CARS1, TP53RK, KRR1, DROSHA, TARS2, DOT1L, CDKN1B, EMC2, ALG1, ATP5F1B, LAGE3, ZNF217, ST7, GPR179, NELFCD,
MTG2, SOX7, SAMM50, NDUFA1, ANKRD20A3P, RSL1D1, TAF6L, HERC5, OPA1, CRAMP1, RPE, TAMM41, MKNK1, AP3D1, RAD51C, MRPS12, ABCF1, ZNF155, PRAMEF10, ELP1, DMAP1, CSNK1G2, OR6S1, DDX41, COG4,
MED16, TTC24, WDR83, MIPEP, MED10, ATP5F1A, VMP1, TBCB, RSRC1, HAUS5, CALML6, KRT33A, CACNB1, PCBP2, YARS1, DDOST, GINS2, GET3, GALNTL6, RPL35A, TXN2, AHDC1, SEMA6B, MRPS34, COG2,
MALSU1, CC2D1B, RPS16, CAMKV, CRCP, AFF3, IGSF9B, DHX33, DNAJC2, GART, PSMG4, ZNF703, JADE2, NELFB, MRPS18C, HJV, ARHGEF7, SPDYE5, MED24, RAB6D, SLC25A3, TTC27, EBI3, OSGEP, USE1,
RNF182, BSCL2, PSMG3, SLC24A2, SCAP, ATP5F1D, PGGT1B, TMEM183BP, MMP24, PGK2, SCN5A, TGFBRAP1, DHX35, FAM157A, NUP107, SPRYD4, GNB1L, DHFR, WDR59, LTO1, FCER1G, YARS2, TINF2, MCM3, LUC7L3,
MRE11, NIFK, GPN1, CACNA2D2, NUDC, USP36, HYOU1, GTF2B, CEBPZ, GTF2A2, STARD4, AIFM1, MCCC1, MTHFD1, TEDC1, STC1, ANAPC4, KLHL12, TLE6, KPNA6, COG7, ELOC, SLFN12L, ZIM3, MTMR11,
SPANXA2, POLR1E, TCEANC, DDX59, FRG1, EEF1G, VPS37B, PSMC4, ACER2, NDUFB7, VPS26A, TOE1, CANT1, PODNL1, NUDT21, LRRC75B, AARS1, R3HDM4, KCTD14, PNPT1, ERBB3, FBL, IGSF23, EID2, NDUFA6,
MBTPS1, TSPAN11, RPL32, LONP1, G6PC1, PFAS, MRPL38, HSPA8, LYRM4, TOMM70, MRPS21, CARD10, ZNF479, ISCA1, RCC1L, GTF2H3, DR1, GOLGA8J, SLC60A1, PIPOX, DHX9, BOLA1, SEC23B, PTP4A3, SDHB,
EMC1, SNRPD1, TCP11X2, CABP2, RAD1, ASH2L, XKR4, GRB7, YPEL3, MTX1, SELENOT, CCDC181, MED7, RSPH9, OIP5, LTA, ITIH2, SSU72, RPA1, GET1, USP17L18, BIRC7, PANK4, ELAC2, ATIC,
MPDU1, XRCC3, TTC31, MLST8, NDUFS3, GLMN, ZSCAN20, CHAF1B, KMT2A, CES4A, SKIC3, TTC4, SBDS, SNRK, MRPL42, NDUFV2, SDHA, WDR55, INTS15, ZPR1, NIP7, ZNF319, TRAPPC4, YIPF2, INTS10,
KRT76, PCIF1, ELK1, ITGB4, MYSM1, SBF2, NDUFS5, DKC1, ARHGAP1, PRORP, B4GALNT4, ISCA2, SUN5, ARID4A, NDUFC2-KCTD14, SUMO1, MAGEA1, NOPCHAP1, FSCN2, ICOS, H2AC20, FECH, ZNF862, SYNGR3, GP2,
ELP5, IVNS1ABP, NDUFA2, KIAA1586, POLE3, SUPT3H, CBLN1, WDR25, RBM18, NTMT2, RIOK1, SSRP1, MOB3B, LETM1, NDUFAF4, SARS2, TNNC2, HRC, UBE2C, CIMIP2C, AGXT, CEP350, BCKDK, STRADB, SULT6B1,
PCDHA5, UBR4, C7orf57, ASB18, MRPL4, RABIF, NEDD4, ARL5C, DLK1, TAF1B, CINP, PIGA, RFT1, MRPL11, TP63, SQSTM1, ZSCAN5B, RTCB, SEMA4B, P2RY13, AP3B2, DCPS, RPTOR, ENSA, TRIM49C,
TWNK, TRMT5, GOSR2, NTF4, ZNF43, RHOD, KRTAP9-9, GCGR, SAMD13, NAA25, DTX3, ARMH2, CDK5RAP3, MRPL54, ERCC2, THRA, GPHN, ATP1A1, UGT3A1, OR2T29, HAND1, MRPS23, TMEM132B, TSLP, BRAT1,
LY6G5C, BHMT, WRN, DNTTIP1, POLR3K, FARP2, FOXO6, TAF4, WDR87, LYSMD1, USF3, PERM1, TFDP1, STRIP1, SLC30A4, HSPA13, SPOPL, APOA5, RINL, RAB10, TAF8, DPH3, TUBA1B, ARSI, HSD17B4,
FUS, DNAJC11, TIPE2, RAD17, ARL2, HPCA, ACTR3, ANKRD13D, MRPL39, CCDC12, TESMIN, KCNE4, KRTAP5-2, EIF3CL, ORC6, TIAM2, LENG8, TAS2R5, LINS1, SS18L2, ARFGAP2, PEX13, FAABTP, MT1E, SHANK3,
AGO3, SAMD8, SLC9A9, NDUFB10, HOXB1, KARS1, CPAP, MIB2, AMOTL2, SLC9A4, ATP6AP2, DHX30, DMRTC1, CCDC47, CDK5R1, NPHP4, SNN, UTP18, NUBPL, COX11, FYB1, SIGLEC7, H4C7, DPAGT1, POLRMT,
HINFP, SNX14, COQ3, ALDH3B1, NDUFAF8, NDUFB3, PKM, VPS53, NRG1, OR10J1, KRT14, ZNF385A, TADA3, WDR88, AK8, IMPG1, TRMT6, LILRA2, CD4, MBD3L2, SCO1, MIS12, SLC16A1, FAAH, CALCOCO1,
OR10T2, MED22, ISL1, ARHGEF11, ZCRB1, HUWE1, WWP2, OFD1, GRIK4, GRK2, HOOK3, PRKD2, NR2C1, BPTF, AGL, SH3TC2, TNFRSF9, UQCRC2, POU3F1, HEXIM2, LHFPL1, CEP72, TKT, SEC14L6, LSM11,
GTF3C5, PVRIG, CPSF4, TCL1B, PMM2, NDUFS2, OR5K3, C19orf25, SPCS2, BTF3, CYC1, TRPM1, GEMIN8, MYNN, RBFA, ADAT2, COX8C, SCX, PIH1D2, TPP2, TBKBP1, TP53TG3D, UBA6, MBTD1, HYKK,
PIGH, MRPL41, IFNA4, HSD11B2, MAPT, ATP5F1E, PEX2, TEK, PCNX3, TRIM64, SNIP1, TMPRSS4, DIS3L2, GKN2, MMP10, TBL2, SMC6, TSFM, FCHO1, METTL16, AGAP5, SLC39A7, VPS52, ZNF891, COX7C,
ZNF3, NSD1, ARK2C, FGF1, BCR, EMG1, MCAT, TRAPPC11, SSH2, SLC16A6, SRRD, LIPT2, MYBBP1A, TEKTL1, FNBP1L, ARMC2, VPS33A, PTK2, MRPS25, SLC36A3, FIBIN, GIMAP5, CCDC112, TIMMDC1, MRPS35,
GPM6A, BSND, MC2R, SNX2, ELP2, DDX31, HTR1A, PRKRIP1, DCTN4, CFL1, UROD, MRPS18A, RGPD2, BBS5, DNAAF8, RPUSD4, RMI1, KCTD10, NAGK, OR8H3, NDUFB6, NKAPL, TTC5, SEMA3B, NR1D2,
NXPE1, PRXL2A, SWT1, OGDH, HUS1, NLRP5, PLA1A, CAMLG, GNE, EZH1, CLK3, TSEN2, MLLT10, MKRN2OS, HSPA1B, DDX17, TSEN54, OR10H3, NIBAN2, EIF4E2, GANAB, UBOX5, ABCB6, ADAT3, SCGB1A1,
ASF1B, DECR2, AGAP2, TMPRSS13, PYCR3, ADGRB2, RNF8, TANGO2, HAO1, TMEM44, PTPRN2, PRKAA2, MICOS10, ZNF784, FCHO2, ARMC5, PLXNA1, API5, HAS1, HOXD11, MUC7, PPP4R4, GNAT3, MCM2, NT5DC2,
SLITRK1, KRTAP7-1, SPATA31G1, VSIG10, CWF19L1, DEFB107B, IL16, CD2BP2, LCN12, ID3, OXA1L, TRIP12, WDR36, ARHGAP18, C6orf58, RUMY1, SLCO6A1, SLC25A34, OTOGL, SLC25A39, ANGEL1, PCDHGB7, IFNL2, CNBP, ZKSCAN5,
EWSR1, CCDC6, HK1, HES6, FCRL4, TAL2, MID2, PRR23D1, CCDC198, GLP1R, ACSL3, SLC38A9, PPP1CC, PIK3C3, UPK3BL1, NARS2, ICMT, PRAMEF11, LDHD, PARS2, RNF214, CDKL2, MRPS16, ANKRD49, TECR,
CAND1, DNASE1L2, SLC10A3, LARS2, H2BC7, KCNMA1, TRIM74, DAPK3, TFAP2A, ZNFX1, LRCH1, PPOX, H3-4, MON2, SLC29A3, OR8K1, PEX10, ERC1, ARHGEF3, RO60, RAPGEF1, TNFRSF10C, DEFB119, MYH9, KDM3B,
MRTO4, MVD, TENT5B, PPIF, UBE2G2, PRAMEF19, CNIH2, GPR143, AGO2, TLK1, MTSS1, COL27A1, PPIL1, GOLGA6L6, KBTBD7, SBNO2, PGS1, DCAF12L2, ZNF117, GPAT3, HMX2, GTF2H1, PFDN5, TMEM41B, TAF13,
BCL2L13, PROM2, LONRF1, MPZL3, ZIC1, NFYB, MRPL15, CATSPERQ, TPRX1, CRIP2, TFAP2C, ZNF414, ATP5PO, ANKAR, MAGEA2, FAM107B, ZRSR2, SHISAL2B, CHSY1, CD300LB, ARSK, CAPS, ECSIT, RAB8B, MAP4K1,
STIP1, HLA-DPB1, VWA1, PRR5L, LAX1, TUBA1A, GPD1L, PLA2G2A, MAN2B1, EIF4B, CLEC4G, SOX18, ARPC2, VMA21, UQCRC1, TPSB2, PGK1, RTL8C, LRRTM1, FCGR2B, CHRDL2, TGM5, OR51M1, UROS, UCK1,
SPANXN1, TSPAN12, GK5, NPC1L1, GAGE12C, TRIM45, GAK, TSHR, USP7, RASL12, MRPS17, MOB1A, METTL6, ITGA7, PABIR3, RPUSD3, ATG14, LYG1, SDCCAG8, FOXA2, MRPL53, OPLAH, ABCC12, CCR3, COG1,
ORM1, UBE3C, CYSLTR2, CKMT1B, CCDC61, RNF14, WDR24, GOLPH3L, STPG3, FBLN5, NEU3, LIAS, GARIN1B, EVI5, SMAD9, MCTS1, TOP3A, STX11, LYSET, PEDS1, MAPK14, PIGL, BPIFB3, JPT2, CNDP2,
FGD1, KCNV2, LOX, MTG1, CADM1, ACAP3, MAP2K7, PRSS33, CENPO, MT1G, ZFP41, TAS2R20, MRPS26, FRMPD3, NFXL1, ABCG4, TMEM120B, PXN, SMARCA4, CCDC15, CMTM4, CRTAC1, MANEA, PLD2, PTN,
CTRC, TMEM187, SLC36A1, SMARCD1, PGA3, SRSF10, VPS11, CCDC87, LASP1, TMEM68, C5orf15, WDR4, HDAC1, GABRA4, NRN1L, TNFRSF14, FBLIM1, MGAT1, CRIP1, SEC63, MICU2, KCNJ5-AS1, RGS20, THOC6, CEP295NL,
ESM1, C22orf39, PREX1, CNTFR, RPP14, GRK7, ZNF684, ECE2, DOCK5, TSPAN16, PNMA3, FYRD1, CLEC1A, NEK9, FBXO16, OTX1, GPR148, USP2, NECAB1, CD160, ZSWIM9, PTPMT1, CHST1, CALN1, PRPS1L1,
MIR1-1HG, LLGL1, SIGMAR1, SLC67A1-AS, CSTL1, UAP1, KRTAP3-2, PPP2CB, FNDC4, RSAD1, METTL3, MRPL17, GARIN1A, WSCD1, ZNRD2, PTCD3, ILDR2, CXorf51A, GOLGA8A, PCDHGA1, AQP3, HBEGF, ZDHHC16, MYO3B, LAMB3,
SLC10A1, NPAP1L, LEMD2, PCDHGB2, SNUPN, APOA4, SEC16B, PHYHIPL, OR5D18, SPRR2A, PGPEP1, RER1, GPR45, PPP1R16A, GPR83, ANXA4, PPFIA4, ODC1, KLHDC4, NT5C2, MRPS33, EEF1AKMT3, FHIP1B, BOD1L1, PDCD1,
COG6, EPHB1, RTTN, PKHD1L1, SPINK7, FIMP1, CALHM6, ITIH1, PCGF6, SLC7A6OS, MZT2A, DDR2, CCN6, LOC400863, S100B, XKR8, DEFA5, OR5AU1, ZDHHC20, SERPINB12, MED26, KLF17, DISC1, BCCIP, LGALS9C,
LAIR1, ORMDL2, DOK3, ARC, GRID2, STOML3, SKIC8, ABHD14B, PKIG, RPS6KA4, CRLS1, OR11H2, DUSP5, MSGN1, COX10, TMEM184A, IMPACT, SH2D3A, AHR, TPRG1L, MDFIC, PRM2, TGOLN2, PEX14, LMX1A,
SPATS2, FAM162A, LINC02908, PRUNE1, FXYD6, ATP12A, MRPS11, ARHGAP24, SLC20A1, ZNF287, OOSP2, ABTB2, KLF3, RAB42, MMP20, UTS2R, TNFRSF17, ZNF7, OR9A4, SDCBP2, SLC4A4, CXXC5, MEF2B, GMIP, TSSC4,
SPDYE1, TRAM1, RNFT2, COL5A3, TXNIP, ACBD5, TPCN2, SMYD3, CDX4, SLC17A6, LRP10, SULT2B1, TXNDC11, GBX2, SLC4A11, NUDT2, OR1K1, ZIM2, LY6G6C, KAT2B, FABP1, FUT2, FA2H, TBC1D12, AKAP6,
SLC5A11, PBX2, COL18A1, KIDINS220, EGR3, CCNE1, NUDT8, DENND4A, ZNF276, CNTNAP4, ZBTB48, FAM78A, BARX2, SPOP, ATG7, KPNA5, ANXA1, PPM1N, CMPK1, ACTL7A, ZYG11B, WIF1, SOWAHB, TCF4, GPATCH3,
SELPLG, CFHR5, ZNF185, CENPT, ADGRF4, RORB, SSPOP, TAX1BP1, PILRA, MUC4, ROR1, IMMP1L, NAPB, GBP2, N4BP2L1, CDC34, ACOT7, PID1, TLL1, MAGEA10, HS6ST3, NonTargetControl, TMEM167A, SIGLEC11, MTRFR,
CLCN3, TTC39C, LINC02877, TMEM72, PRAMEF13, FKBP7, CCDC77, LRRC14B, GOLT1A, ENPEP, TSPY8, AKAP13, RBM7, EPSTI1, COL28A1, MTMR10, PLPPR5, CFAP300, P4HB, PDZRN3, GJB3, LINC02901, CCDC80, MEIS3, BCL11A,
RNF139, H4C8, ATP6V0D2, AKAIN1, HERC3, PRR11, ZCWPW2, STARD10, HPSE2, KRTAP15-1, MIX23, FBXW10B, GSX1, C1orf53, STAM2, KRT8, SRPK2, TXNDC8, PMS2, XIAP, ADAMTSL1, ZNF611, GBP5, IL5RA, NRN1,
B4GALT4, IL1A, HYAL4, VANGL2, PSAPL1, COL6A2, TDRD3, PRKCD, RBL2, AVIL, AKAP10, LORICRIN, NBL1, WTIP, WNK2, ADM, SLC27A1, PCDHGA11, OLFML1, CCR10, KCNB2, NLN, SVIP, TMEM131L, NEFM,
RWDD2B, CLSTN3, CYP26C1, LDAH, TIAL1, ZDHHC4, CMTM7, CAV1, FSCB, PYGB, NGEF, IDH1, SELENOO, HSBP1, ZNF415, UTF1, CNDP1, C5orf63, PRSS46P, KIF13B, PSMB9, HADHB, CCDC185, CUL7, OR2V1,
CASP6, C1orf105, CIB2, C6orf120, DIP2B, GZMK, SLAMF7, HTR3E, SERPINA4, SHH, LHFPL6, ZFYVE28, THNSL1, OR1S2, LBX1, SPATA22, GDF7, FAM47E-STBD1, NOX4, GABRQ, TNFAIP3, OR51F2, TBC1D8, ZNF91, DNAJB7,
PRAF2, SYNDIG1, TTF1, ZXDB, IGDCC3, TNF, PCNX1, GABARAP, SEC14L2, WBP2, HYAL1, C11orf71, SERPINF1, STMND1, DEFB1, CDKN2AIP, PLA2G2E, WDR83OS, FBXO38, GJA10, CIP2A, ZNF726, PRELID2, STS, QTRT2,
BRICD5, DUSP4, FNIP2, FAM163A, LCE5A, CFAP161, SYCP3, FYB2, BEND2, KRTAP10-2, PGLYRP2, KLHL4, HEPACAM, LRWD1, COTL1, SHC3, ICAM1, TMEM50B, TDRP, TIAM1, ZNF181, PPP1R1C, LGI2, PCTP, GSTA4,
NSDHL, ICAM4, PIK3R1, DIPK1B, AP2A1, ROPN1B, C19orf73, ZNF721, SLC5A9, CLEC2B, TRH, MFN1, OR51B6, LINC02876, LRRC17, GTF2H2C, FBXO4, ST3GAL6, UCHL1, ASTN2, PGM1, INSYN2B, ELK3, MLF2, SLC28A2,
IFNA13, TRIM23, TRIM65, NECAP1, HDHD5, ACSL6, XKR6, MAGEE1, PHF1, FRRS1L, HTR4, PUS10, TMEM255A, GSX2, DGKI, RPUSD1, MAP7, KRT77, SLC25A52, OLFM1, SLC7A11, OR10H4, AMBP, FAM50B, C14orf39,
SIRPB1, CTDSPL2, RUNDC3B, ZNF804B, ARMCX4, GORASP2, MATN4, ERRFI1, ZC3HAV1L, C1QB, HEATR5B, AVEN, SLC67A1, CCDC54, SH3BP2, GABRE, TTLL10, FBN1, DHRS4L2, SERP1, ACRBP, MYL2, FRMD6, KCNJ18, MKI67,
GNB2, OR4K2, TRMU, ZNF438, MYO1A, NEK3, CTSZ, CHEK2, SNCAIP, KRT36, SNED1, NCR3, IL15RA, IGSF1, ABHD15, SCG3, GPR12, OSBPL1A, RASSF10, CD200R1, RHAG, RHOB, RNF25, ZC3H7B, HSFY1,
TBXT, PPP1R3E, EPHB4, SCARB1, KCNMB3, NTAN1, KRTAP13-3, KCNMB4, THAP1, ZNF33A, GGCX, TSN, VTCN1, SERPINA7, SCN2B, TRIL, BLID, CFAP210, GCNT1, ZNF124, MAGEA8, MFAP2, KLF7, KCNIP2, MAP7D1,
NAALAD2, MEDAG, THBS3, EFCAB7, YTHDF3, C12orf42, TCTN2, NELL2, FAM178B, PLP1, OR1Q1, CLEC2L, ERBIN, ZNF106, SMG8, DAAM1, HELQ, DLG4, LINC02693, DEPDC1, RET, SLC2A9, CPNE1, PRKG2, ATP6V0A2,
JMJD7-PLA2G4B, MS4A3, CMAS, TOGARAM1, AVPR2, COL4A6, OR2T10, GREB1L, GATA6, SLC25A14, ZNF589, RAI1, CD164, ZNF516-DT, ABRAXAS1, ZNF385B, F3, GBGT1, VASH1, BAK1, TAC1, UBR3, LENG9, ZFPM2, OR6C6,
SWAP70, CTNNB1, MAGEH1, CFAP53, REPS1, VWDE, SYNE1, SETD1B, JUP, MAGEE2, CD200, CFAP99, TMED7, CTDSPL, ZNF253, FGD4, UGT2B10, RBM15B, POU3F2, LPIN2, ACTBL2, TMEM31, IL17REL, ETV5, MTNAP1,
TNC, NBN, SPATS2L, HSPBAP1, JAK1, CERKL, NHERF1, CD180, TEX13A, CTBS, CBLN2, COX19, CNTN5, QSOX1, PLCL1, OR2AP1, ARHGAP42, STK26, FOXP1, DHX32, ASTN1, TMC8, DEFB131A, TNFRSF13C, RAB36,
PITX3, SLC26A9, PLCXD3, MRC1, GSPT2, TIRAP, KRTAP21-2, DRP2, DPP9-AS1, SFT2D1, TBCEL, OR1D2, JPH1, PKD2L1, TEKT5, GUCY1A1, LTN1, C12orf76, FXYD2, TP53I11, MACROH2A2, NLGN2, MITF, OTOP1, SLC9A1,
GUCY2F, ALG10B, PHF6, TRIM62, CORO2B, PPARGC1A, CLCA2, NPPA, SEC24D, ADIPOR1, DNAAF1, HLA-F, KDM5D, PLD6, TBL1X, CX3CR1, CACNA2D4, RAB3B, C6orf118, ACVR1C, LGR4, SNX10, KCNH4, SGCB, BTBD3,
GNS, TSPAN5, FRS3, FAM204A, LRTM3, FAM120AOS, HPGD, AFG1L, SLC23A1, ASB6, TMX3, INMT, SDK2, EFNA5, MYBPH, CCDC175, FBP2, FAM161B, EFHB, ZFP3, TEX50, SIRAL2, SLC35F4, OR10J3, PLIN5,
NID1, BTK, AAMDC, PNP, TTC39A, HK2, AFF2, GLIS2, IFI6, ROM1, FAM110D, THOP1, TRHR, CRYBB3, SLC24A5, AHI1, FTSJ1, COL4A4, PIRT, F11, BNC2, EPB41L3, EML5, STK24, CYP4F2,
TAS2R7, MOGAT1, CCIN, CXCL8, HELLS, RIMS1, SP4, EBLN2, SCGB2A2, PKDREJ, SATB2, PYROXD2, CHURC1, KCTD3, PARD3B, TMEM181, ZNF729, HIPK4, RXRB, RAB44, VCY1B, RSPH3, FHOD1, SLC16A12, CR2,
KIF7, TMIGD3, TRIM38, UBR7, ATP8A1, SGSM3, CALHM4, CFI, G0S2, FABP6, CTSH, ZFP30, RAPGEF3, PROK2, PRR16, ZNF184, FAM76B, TBC1D30, ZNF560, ITGA5, NKX2-2, KLLN, CCDC7, MAPK4, SYNJ1,
SOCS1, OR10R2, NBPF6, UQCC5, CELA3B, ZDHHC5, RTL10, C12orf60, KIAA0319, AGPAT4, SPTLC1, CEP43, RSF1, SNCB, ZNF366, CFD, ADAMTS16, RGS11, GLRX2, MAP1LC3B, XPR1, TEX29, APP, DPP10, HHIPL1,
C6orf163, FCGR3B, TTBK2, ZNF689, SLPI, CD40LG, CD200R1L, DPF3, HLA-A, ATP2C1, ZNF81, MLKL, TWF2, LNP1, C19orf44, EGF, CHAT, ATAT1, CUL5, WNT5A, CBFB, ZSCAN31, AP5Z1, NFKBIE, SRI,
USP28, MSN, STMN1, HSD17B11, ENOPH1, ATG2B, ACSS1, ACMSD, ZNF662, HYAL3, TMEM200A, TRIM77, TBC1D21, HHEX, WFS1, CAT, TMEM268, CALY, BNIP3, SLC52A3, CXorf66, HAVCR2, LINC02868, CCDC14, ABCC9,
CIMAP3, CUZD1, TNS1, NOX5, TCEA3, JAKMIP3, EBAG9, C5orf22, CYP3A7-CYP3A51P, FAM174C, XAGE5, C15orf40, KLRC3, GGTLC1, DUS4L, ANTKMT, TRIM7, PDK3, LRRC49, ESYT3, PNPLA8, VWA2, FOXL1, CPXM1, MROH2A,
AFF1, FAM169BP, GNG7, DNASE1L3, FAXC, HCLS1, GNG3, CD7, NAAA, PLD5, LINC02902, ANKRD13A, TENT5D, SLC4A1, FCER2, SEMA3C, OR6C2, FJX1, NAA60, LINC02897, LINC03048, RGS1, VNN3P, IGSF6, NSUN2,
PLA2G2C, RFX6, PIGS, TRPC5OS, KIR2DL1, SLC35B3, PTPRK, HNRNPR, ZNF707, GGT5, ANKRD18B, LDLRAD3, TATDN1, FAM209A, COL8A1, FZD7, RGL1, HABP2, PAIP1, SRSF12, TMEM87A, TMEM17, HSPB8, SYT15, ZNF792,
OCIAD1, EDEM3, MEPE, OR51I1, PCCB, SERTM1, PKD1L2, ARHGAP11B, GALNT8, OR2H2, SULT2A1, UBR5, BICDL1, ARX, HTN3, NTPCR, SCUBE3, TPTE2, ACOD1, PLEKHA4, LCE3C, KDELR2, ADAMTS3, PTGR3, IL1RN,
HES2, FGL2, CBX2, MAGEB5, MC4R, EIF2A, SIAH3, NICOL1, MCTP2, ULK3, C6orf89, MLF1, SOHLH2, ALKBH3, NOTCH3, CD8B, RNF208, OR5B17, LY6G6D, GOLGA6L10, ZNF382, CIB3, CHRNA5, RPP25, SLIT1,
DZIP1, TRABD2A, NUDT12, EEIG2, LYLDT1, CD24, WDR72, GPSM2, KIF6, SPIN4, PRR23C, TXNDC9, KCNK10, SFTPA1
